Organism: Homo sapiens
Source: Enrichr library LINCS L1000 Chem Pert
Set type: genes differentially expressed after treatment with a drug or compound
Resource: https://clue.io/

Up-regulated or higher (35):
- ACKR3 (atypical chemokine receptor 3)
- ADM (adrenomedullin)
- AKAP9 (A-kinase anchoring protein 9)
- BIRC3 (baculoviral IAP repeat containing 3)
- CCN2 (cellular communication network factor 2)
- CCNG2 (cyclin G2)
- CD59 (CD59 molecule (CD59 blood group))
- CDK5RAP3 (CDK5 regulatory subunit associated protein 3)
- CEACAM7 (CEA cell adhesion molecule 7)
- CLU (clusterin)
- CSRP2 (cysteine and glycine rich protein 2)
- DUSP4 (dual specificity phosphatase 4)
- EMP1 (epithelial membrane protein 1)
- ENPP2 (ectonucleotide pyrophosphatase/phosphodiesterase 2)
- GRB7 (growth factor receptor bound protein 7)
- HNMT (histamine N-methyltransferase)
- KCNMA1 (potassium calcium-activated channel subfamily M alpha 1)
- LUC7L3 (LUC7 like 3 pre-mRNA splicing factor)
- MAL (mal, T cell differentiation protein (MAL blood group))
- MYO6 (myosin VI)
- NEBL (nebulette)
- NT5E (5'-nucleotidase ecto)
- OSBPL10 (oxysterol binding protein like 10)
- PEG10 (paternally expressed 10)
- PPFIBP2 (PPFIB scaffold protein 2)
- PTN (pleiotrophin)
- RCBTB2 (RCC1 and BTB domain containing protein 2)
- RSRP1 (arginine and serine rich protein 1)
- SNX11 (sorting nexin 11)
- STC1 (stanniocalcin 1)
- TES (testin LIM domain protein)
- TLE1 (TLE family member 1, transcriptional corepressor)
- TNC (tenascin C)
- TSC22D3 (TSC22 domain family member 3)
- TXN (thioredoxin)

Down-regulated or lower (23):
- SPARC (secreted protein acidic and cysteine rich)
- AMFR (autocrine motility factor receptor)
- FASTKD5 (FASTK mitochondrial RNA regulator 5)
- MXRA7 (matrix remodeling associated 7)
- COG2 (component of oligomeric golgi complex 2)
- LAPTM4B (lysosomal protein transmembrane 4 beta)
- DEFB1 (defensin beta 1)
- SNAI2 (snail family transcriptional repressor 2)
- LAGE3 (L antigen family member 3)
- NRIP1 (nuclear receptor interacting protein 1)
- COL6A2 (collagen type VI alpha 2 chain)
- THBS4 (thrombospondin 4)
- DPYSL3 (dihydropyrimidinase like 3)
- CDC25A (cell division cycle 25A)
- ADD3 (adducin 3)
- GREB1 (growth regulating estrogen receptor binding 1)
- SCD (stearoyl-CoA desaturase)
- TSPYL5 (TSPY like 5)
- AHCYL1 (adenosylhomocysteinase like 1)
- LGALS3BP (galectin 3 binding protein)
- SELENOW (selenoprotein W)
- NMU (neuromedin U)
- KLK11 (kallikrein related peptidase 11)

Gene set: LJP006 SKBR3 3H-JW-7-24-1-0.37
